Gene list: KDM4B
Species: Homo sapiens
Database: Harmonizome dataset CM4AI KOLF21J CRISPRi Gene Perturbation Atlas
Description: lysine (K)-specific demethylase 4B.  (NCBI Entrez Gene Database, 23030)
Set type: gene perturbation
Association: gene-gene perturbation associations by differential expression of gene A following perturbation of gene B
Measurement: gene expression by RNA-seq

Increased expression (226):
TAS2R5, GJB1, FETUB, ESX1, GFAP, SSTR5, C19orf67, NUGGC, PBOV1, MYOM3, NCF1, MAGEA9, AKR1C2, GPR75, SIX6, ENPP3, CD6, ALB, CD19, OR51A7, NANOS2, NANOS3, GIMAP8, TNIP3, HMX3,
SLC22A7, LOC102724877, TECTB, RNASE9, TPRX1, PODN, DHRS9, R3HDML, BMP5, TAS2R13, TREML1, ADAMTSL5, LCN10, CD68, NEUROG3, ANKK1, TMEM89, WNT8B, GNRH2, MUC20, PASD1, SPMIP7, GUCY1A1, ALPG, IRAG2,
GIPC3, ZAR1, HBG2, KRT80, FIMP1, OR6F1, DEPP1, CCN5, PLAAT2, PNMA6F, STRIT1, H2AC19, CPHXL, SEPTIN12, CCDC197, GARIN4, PLPP4, NALF1, CYP4F8, GRAP, CACNA1S, NPIPB9, MSX1, AMBP, TRIM63,
PTGDR2, KRABD1, LOC390937, ELAVL4, GZMA, RNF113B, GJD2, SPATA25, OR51M1, UGT2B4, PRDM7, DYNAP, IL1R1, VCX3A, CLEC17A, RGS21, FPR3, OR56A4, TBC1D10C, C9orf57, ADAM8, CARD6, ERP27, ADAM2, SERINC4,
NUTM2A, PSORS1C1, POTEI, TAF7L, FUT3, CLEC4C, DRD2, DNAJC22, BPIFB1, OTC, OR56A3, AQP7, SMKR1, CLRN1, CXCR6, DUOX2, SCML4, PALMD, KLF2, SCGB1A1, PRSS55, PRSS54, OR13A1, BAHCC1, SHISA8,
NTN5, TMEM88, HIGD2B, NLRP3, GPR149, CASQ2, GAS2L2, CCDC70, CNGB1, LOXL4, MB, CCDC170, NRG2, LRRC24, PPP1R3G, DMRT2, UBQLNL, WNT7A, OR14A16, APOL1, ZBED6, LMOD2, VWA3B, DSC1, PPP1R14D,
LY96, CIB4, TH, PIP, SCNN1B, FCRL1, PLCXD1, PRPF18, EIF4EBP2, PIM1, ZC3H12B, RNF144A, MARF1, CBY1, TNFSF12, MAPK8, F10, SPTLC1, TRAF3, ALG11, GDAP1L1, CIB2, LPAR4, CASKIN2, ZSCAN10,
GAN, SLC22A14, MKRN2OS, CNNM2, MEIG1, HEXA, EXOC6B, ANKRD9, UGT1A8, CD226, PCGF3, FXYD3, ARL5B, SEMG1, TIE1, INTS3, SPIN2B, SBSPON, DAZAP1, PSMF1, CORO2A, SCG5, NUCLEOLIN, MAPK10, NEK11,
MEAF6, NUDCD3, FOXN2, GRM8, GNPTG, SEZ6, MYSM1, CADM1, IRGQ, NCKAP5, CYTH1, HAUS8, PDE8B, METTL2A, NSUN3, TAFA4, MMP25, ACSF3, SLC9A5, QTMAN, COMMD7, PAH, SLC25A14, RIMKLB, FRS3,
PRRT1

Decreased expression (126):
CRIP1, PDYN, DNAJC5G, ALLC, PLEKHG7, NKRF, P2RY2, ZNF98, DPF3, PCDHB12, TAF5, CCDC17, KIF12, ASCL2, OSGIN1, OC90, GNRH1, TAS2R10, SHISA7, NMUR1, ASB12, IQCB1, ACRBP, PNMA5, NFE2,
ICAM4, CMTM2, PGA5, GPAT3, ANKRD55, SMIM38, CTSO, NSG2, SPACA9, PLA2G2A, WNT4, CLEC18A, RTL9, H4C12, CMKLR1, TSPAN7, SYTL4, NOX3, RSAD2, VN1R1, RTBDN, ANKRD7, CA4, TUT7, TNFRSF11B,
AK6, FBP1, PCSK1, MTIF2, PPFIA2, MRPL18, INIP, PGRMC2, MCCC1, TPM3, IRS1, SMAGP, SUGT1, RPRD1B, MRPL50, RPL41, PURA, VBP1, RNFT1, HRH4, FRG1, AKAP7, COL4A3, HNRNPH1, ENTPD4,
ATOSB, NUTM2E, TMEM139, CNIH4, ZMAT1, RPL6, RAMP3, HEBP2, SNX15, MICOS10, SMPDL3A, FLRT3, MTLN, RCN1, RPLP1, PHKG2, TCEAL5, RUMY3, CBX4, CFAP61, WDFY3, MED10, RASSF6, SNX21, ARMC10,
GLRB, PRPH2, MAP3K6, CEP131, SLC35E1, LRFN3, ATP2B1, NAIF1, MMD2, CGGBP1, C7orf25, PIGO, PIGBOS1, ZNF473, SLC36A4, DUSP5, KBTBD2, LMBRD1, NIP7, UBA52, NUDCD1, ATG9B, ZBTB42, LDLRAP1, WNT5B,
SPIB
